Organism: Homo sapiens
Source: Harmonizome dataset CMAP Signatures of Differentially Expressed Genes for Small Molecules
Set type: small molecule perturbation
Association: gene-small molecule associations by differential expression of gene following small molecule perturbation
Measurement: gene expression by microarray

Increased expression (96):
- AADAC (arylacetamide deacetylase)
- ACP3 (acid phosphatase 3)
- ADRA1D (adrenoceptor alpha 1D)
- AGMAT (agmatinase (putative))
- AMBRA1 (autophagy and beclin 1 regulator 1)
- ANKRD36B (ankyrin repeat domain 36B)
- ARL14 (ARF like GTPase 14)
- ARNT (aryl hydrocarbon receptor nuclear translocator)
- BCAS3 (BCAS3 microtubule associated cell migration factor)
- BTN3A1 (butyrophilin subfamily 3 member A1)
- BTRC (beta-transducin repeat containing E3 ubiquitin protein ligase)
- C1S (complement C1s)
- CCDC28A (coiled-coil domain containing 28A)
- CDK18 (cyclin dependent kinase 18)
- CDKN1C (cyclin dependent kinase inhibitor 1C)
- CEACAM3 (CEA cell adhesion molecule 3)
- CEP295 (centrosomal protein 295)
- CLBA1 (clathrin binding box of aftiphilin containing 1)
- CLCN7 (Cl-/H+ antiporter 7)
- COL3A1 (collagen type III alpha 1 chain)
- CPEB1 (cytoplasmic polyadenylation element binding protein 1)
- CSGALNACT1 (chondroitin sulfate N-acetylgalactosaminyltransferase 1)
- CYLD (CYLD lysine 63 deubiquitinase)
- DEPP1 (DEPP autophagy regulator 1)
- DHODH (dihydroorotate dehydrogenase (quinone))
- DOCK6 (dedicator of cytokinesis 6)
- EFNA3 (ephrin A3)
- EHHADH (enoyl-CoA hydratase and 3-hydroxyacyl CoA dehydrogenase)
- ENTPD5 (ectonucleoside triphosphate diphosphohydrolase 5)
- ERN2 (endoplasmic reticulum to nucleus signaling 2)
- ETV1 (ETS variant transcription factor 1)
- FGFR1 (fibroblast growth factor receptor 1)
- FKBP10 (FKBP prolyl isomerase 10)
- FLT1 (fms related receptor tyrosine kinase 1)
- GAL (galanin and GMAP prepropeptide)
- GAS2L1 (growth arrest specific 2 like 1)
- GDPD3 (glycerophosphodiester phosphodiesterase domain containing 3)
- GGA1 (golgi associated, gamma adaptin ear containing, ARF binding protein 1)
- HBP1 (HMG-box transcription factor 1)
- HLA-DPA1 (major histocompatibility complex, class II, DP alpha 1)
- HOXA6 (homeobox A6)
- IL11 (interleukin 11)
- IL17RA (interleukin 17 receptor A)
- IL33 (interleukin 33)
- ING4 (inhibitor of growth family member 4)
- KANK3 (KN motif and ankyrin repeat domains 3)
- KCNS1 (potassium voltage-gated channel modifier subfamily S member 1)
- KIAA0319L (KIAA0319 like)
- KIRREL1 (kirre like nephrin family adhesion molecule 1)
- KLF12 (KLF transcription factor 12)
- KLF2 (KLF transcription factor 2)
- KLHL24 (kelch like family member 24)
- LGALS8 (galectin 8)
- MAPK11 (mitogen-activated protein kinase 11)
- MAPK8IP2 (mitogen-activated protein kinase 8 interacting protein 2)
- MAPK8IP3 (mitogen-activated protein kinase 8 interacting protein 3)
- MBNL2 (muscleblind like splicing regulator 2)
- MEGF8 (multiple EGF like domains 8)
- MINDY1 (MINDY lysine 48 deubiquitinase 1)
- MMP11 (matrix metallopeptidase 11)
- MRPS12 (mitochondrial ribosomal protein S12)
- N4BP2L2 (NEDD4 binding protein 2 like 2)
- PALM (paralemmin)
- PBXIP1 (PBX homeobox interacting protein 1)
- PDGFB (platelet derived growth factor subunit B)
- PELI2 (pellino E3 ubiquitin protein ligase family member 2)
- PGLYRP4 (peptidoglycan recognition protein 4)
- PPARD (peroxisome proliferator activated receptor delta)
- PTPN21 (protein tyrosine phosphatase non-receptor type 21)
- RASAL2 (RAS protein activator like 2)
- RO60 (Ro60, Y RNA binding protein)
- RTCA (RNA 3'-terminal phosphate cyclase)
- RXRB (retinoid X receptor beta)
- SCD5 (stearoyl-CoA desaturase 5)
- SERHL2 (serine hydrolase like 2)
- SLC16A3 (solute carrier family 16 member 3)
- SLC3A1 (solute carrier family 3 member 1)
- SPSB3 (splA/ryanodine receptor domain and SOCS box containing 3)
- SPTLC2 (serine palmitoyltransferase long chain base subunit 2)
- STON1 (stonin 1)
- TAT (tyrosine aminotransferase)
- TFEB (transcription factor EB)
- TFPI (tissue factor pathway inhibitor)
- TGFBR2 (transforming growth factor beta receptor 2)
- THRA (thyroid hormone receptor alpha)
- TMEM209 (transmembrane protein 209)
- TRA2A (transformer 2 alpha homolog)
- TRANK1 (tetratricopeptide repeat and ankyrin repeat containing 1)
- TREX1 (three prime repair exonuclease 1)
- TRIM3 (tripartite motif containing 3)
- VCAN (versican)
- XIAP (X-linked inhibitor of apoptosis)
- YPEL1 (yippee like 1)
- YTHDC1 (YTH N6-methyladenosine RNA binding protein C1)
- ZFP36L2 (ZFP36 like 2 zinc finger CCCH-type)
- ZKSCAN1 (zinc finger with KRAB and SCAN domains 1)

Decreased expression (98):
ABCA11P ACSBG2 AIRE APOH ARPIN ATAD3A AUTS2 BICRA BMP4 BTF3P11 BTF3P12 CBARP CD79A CDADC1 CIDEB DPF3 DSCAM EVI2B F13A1 FARP2 FRMPD1 GALK1 GNL3LP1 GSTCD H1-6
HROB IGFBP1 IRF2BP1 KANSL1L KISS1 KLF15 KLHL25 KLHL29 KLRG1 KREMEN2 LIPG LMTK2 LTC4S MADCAM1 METTL1 MSI1 MTA2 MYOC NAG18 NCALD NFIX NGF NID2 NME5 NOL6
OBSCN OPRPN OR12D2 OSMR PARP6 PDE8B PKD1L1-AS1 PLEKHO1 PLPPR1 PMCHL1 PPP1R3C PRICKLE3 PRSS22 PTPRS RAB36 RABEPK RNASE2 RPRM RRS1 RTL10 SAYSD1 SCGB2A2 SMIM14 SOSTDC1 TAF13
TAS2R1 TBKBP1 TCTN2 TEDC2 TMEM144 TRIM25 TRMT2A URB2 VGF VNN2 VPS33A WDR3 WDR33 WFDC2 WNT10B XRCC3 XYLT1 ZNF205 ZNF215 ZNF385D ZNF428 ZNF711 ZXDB

Gene list: sirolimus-5980
